# PF-562271

Organism: Homo sapiens
Source: Enrichr library LINCS L1000 Chem Pert Consensus Sigs
Set type: genes differentially expressed after treatment with a drug or compound
Resource: https://maayanlab.cloud/sigcom-lincs/#/Download

Up-regulated or higher (242):
A2M ACKR3 ADAMTS1 ADD3 AK4 AKAP12 AKIRIN1 AKR1B10 AKR1C1 AKR1C2 AKR1C3 ALDH18A1 ALDH1A1 ANXA1 APLP1 APLP2 AQP1 AREG ARHGEF3 ARL6IP5 ARPP19 ATF3 ATP1B3 ATP5MC3 ATP5MF
ATP6V0B ATP6V0E2 ATP6V1D ATP6V1G1 BAG4 BBX BCAP31 BEX1 BEX4 BMP2 BTG3 BUD23 C3 CA12 CA2 CCL20 CCNE2 CD52 CD59 CD74 CDC42 CDKN1A CETN2 CFH CFI
CLU CMPK1 COQ10B COXFA4L2 CPE CRIP2 CST3 CSTA CTSK CTSS CTTN CXADR CXCL10 CXCL14 CXCL2 CXCL8 CYP1B1 DEFB1 DEGS1 DLX2 DSG2 DYNLT3 EDN3 EGR1 EIF4G1
EIF5A ELK3 EMP3 ENPP2 EOGT EPCAM EPHX1 ESR1 EXT2 F2RL1 FABP5 FAM162A FAM171A1 FASTKD5 FBXO11 FGFR3 FHL1 FKBP14 FLRT3 FN1 FOSB FOXJ3 FRZB FTO FUCA1
FZD6 GLIPR1 GNPTAB GOLT1B GPC4 GPNMB GPX3 GRB14 GREM1 GSTM3 GUCY1A1 GUK1 HEBP2 HEY1 HLA-B HLA-C HLA-F HLA-G HSPB8 ID1 IER3 IFI27 IFI6 IFT57 IL1RN
IL32 IL6 IL6ST IL7R IRF6 ISG15 ISYNA1 ITFG1 ITGAV ITIH5 ITM2C JAG1 KCNJ15 KLF10 KLF6 LEPROT LGALS3BP LRPAP1 LSP1 LY75 LYPLA1 LYZ MAGT1 MAOA MAPKAPK3
MDFIC MLF1 MMP10 MMP9 MTF2 NDUFB8 NFKBIA NME4 NR4A2 NRAS NRIP1 PCYOX1 PDIA3 PDZK1IP1 PEBP1 PELI1 PERP PFKL PGAM1 PGM1 PLEKHA1 PLOD2 PON2 PPP1R2 PRAME
PRCP PRDX2 PRKAR2B PRR7 PRSS21 PRSS8 PSAP PTHLH QDPR QPCT RAB11A RAB11FIP1 RAB25 RETREG1 RGS5 RHOA RHOC RNF11 RNF128 RNH1 S100A7 S100A8 S100A9 SDC2 SDC4
SDF4 SELENOP SELENOW SELL SERPINA1 SERPINA3 SERPINF1 SESN1 SFRP1 SGCB SH3BGRL SHTN1 SLC6A8 SORT1 SOX17 STX12 STXBP6 SUB1 TACSTD2 TAGLN2 TAP1 TAPBP TFPI2 TIGAR TIPARP
TM9SF3 TMED10 TMED3 TMEM255A TMEM45A TMT1A TNFAIP3 TSPAN1 TSPAN13 TSPAN3 TSPAN7 TUBA1A VAMP8 WFDC2 YPEL5 YTHDF2 ZNHIT1

Down-regulated or lower (242):
CDC42EP3, PEG3, TMCO6, DEPDC1, CDKN1B, CEBPA, MKNK1, GLOD4, ADGRG2, COL5A2, MRPL58, SLC2A10, DLGAP5, FARSA, KIF4A, HSPA1A, MAP3K5, OXTR, FAM86B1, KEAP1, CST7, NFX1, MB, PWWP3A, MRPS2,
LSS, METTL18, CACNA1A, HNRNPH3, FAXDC2, TRIM68, DKK1, EEF1D, SLC7A1, NKG7, NOP53, NBPF10, CBS, PRC1, FZD2, SQSTM1, SAP30, PSG5, GNE, SOX13, CRNKL1, HSPA2, TTN, PPP2R3C, CCNF,
PATZ1, CEP55, RNASEH2A, CADPS2, CDH17, HPGD, ZDHHC6, INHBB, NDC80, IRS2, APTX, UBXN1, ZC3H4, PURA, MCM5, PNOC, OGT, MPST, KIF20A, HMGB2, MRPL46, ZIC1, BRD3, SYNRG, CD14,
PAPSS2, GNLY, PPP2R5C, RALBP1, PDE4DIP, DNAJA1, PPP1R10, MCTP2, CDC20, IMPDH2, IRS1, HOXC10, AUTS2, UBE2S, SETDB1, CENPF, EIF3F, CKS2, CD8A, MRPS16, LGR5, SUV39H1, POP4, SMC4, CDH11,
DLK1, ASPM, PAN2, EFEMP1, JADE3, DNAAF2, PLAAT3, PSRC1, BASP1, VPS51, ARHGAP5, NAV2, CX3CR1, PUM2, RHOBTB3, SIRT1, DDIT3, EGFR, HAUS4, HMGB3, NT5E, ORC5, LPAR1, RBM23, NMI,
UXT, MUC5B, ABCA1, CRISPLD2, CDK5RAP3, KLHDC2, SLC24A3, LYPD1, PAEP, GZMA, CCNG2, MID1IP1, EIF5, EIF3D, APEX1, RANGAP1, ATF4, LIMCH1, CHST2, C2CD5, KRT15, IRF2, AIMP2, GZMH, JADE2,
LETMD1, MARCKS, BCCIP, HSPA8, OLFML2B, TBL1X, FCGBP, SLC1A3, MRPL12, FOXA1, GALNT10, KIF14, CEMIP, TMEM97, EDEM3, UPF3B, GALE, MGAT2, CEP57, PYCR1, TGIF1, CASC3, TOP2A, CENPE, ANKRD27,
AGTR1, CCNA2, ZNF302, AMIGO2, RIPOR2, CDC25B, XBP1, CHMP7, COA3, ABCC3, FBXW2, S100P, PRMT5, RAD9A, ZNF202, S100A6, FMOD, KLRK1, GPSM2, TSPAN8, SLC38A2, KIF15, RXYLT1, WASHC4, IGFBP4,
SPDL1, RIN2, SLC25A6, SMC6, PRF1, MYBPC1, HNMT, AOPEP, MRPL49, DET1, ASS1, MYL1, TUBB4B, PXDN, PUF60, ARFIP2, TNFRSF1A, CDKN3, DNAJB1, PRKCA, CD55, GPATCH1, AURKA, THG1L, BRD8,
NMT1, NUSAP1, PTPRCAP, DNAJB2, RGS2, KIF18B, ZNF146, OXA1L, AURKB, CBX5, HSPH1, PDGFRA, PIMREG, PPFIBP2, GAS1, CDCA8, TSEN2
